Organism: Homo sapiens
Source: CM4AI KOLF21J CRISPRi Gene Perturbation Atlas, Harmonizome

Up-regulated genes (198):
ADH1A, AGXT2, AKAP14, ANKRD42, ANKRD62, AQP9, ARRDC2, ATP5F1D, BANF2, BBS12, BHLHE40, C10orf53, C15orf61, C19orf38, C1orf162, C2CD4D, C6orf52, C8orf89, CALHM5, CCDC154, CCNA1, CD160, CD5, CD79A, CDH22,
CDKN1C, CERKL, CFAP107, CFAP97D2, CHRFAM7A, CHRNA4, CIMAP2, CLDN22, CLDN9, CLEC4D, CLPX, COLEC10, CPAP, CROCC2, CRYAA, CSNK2B, CXCL16, CYTIP, DHDH, DHRS7C, DLX3, DNAJB13, DOK7, EGR1, EMX2,
ENTHD1, ENTPD2, EOMES, EPB42, EPHB3, EPS15L1, FAM131C, FAM240A, FBN3, FGL2, FHL5, FLNC, FSHR, FUT2, GARIN1A, GARRE1, GCM1, GGTA1, GIPR, GLDN, GLRA3, GMNC, GNRH2, GOLGA8H, GOPC,
GPRASP3, GRIN1, GTSF1, HIGD2B, HOATZ, HTR6, IFT43, IL12RB1, IL17B, IL1R1, IP6K3, IRF8, ITGAM, ITGB2, KANK2, KCNE4, KCNJ14, KIAA1755, KRT12, LGALS14, LGI1, LIPJ, LMOD1, LORICRIN, LRCOL1,
LRRC55, LRRIQ3, LRRN4CL, LY6K, MAP1B, MAPK11, MLC1, MMP12, MMP26, MTMR11, MYBPC3, MYH6, NFE2L1, NPFFR1, NPIPB2, NUTM2A, OR10A2, OR1R1, OR2B2, OR52A5, OR52N4, OR56A3, OR5B2, OR6C2, OTP,
PCDHB10, PDCL2, PEAR1, PGAM2, PGC, PIK3C2A, PLCD4, PLIN1, PLIN2, PNLDC1, PRAMEF12, PRB4, PRDM12, PRM1, PRND, PRORP, PRR35, RAET1G, RAG1, RAG2, RASAL3, REN, RGS4, RS1, RSPH4A,
SCNN1D, SCNN1G, SEC62, SIDT1, SIGLEC1, SLC22A7, SLC26A1, SLC2A5, SLC45A2, SLC51B, SLC6A17, SLC9A3, SOFU1, SOSTDC1, SP1, SPAAR, SPATA9, SPDEF, SRGN, STK16, SYNE3, SYNJ1, TBC1D26, TBPL2, TCF15,
TCN2, TENT5C, TFF2, TGM6, TIMD4, TLR5, TMEM225B, TMPRSS13, TOMM7, TOPAZ1, TREML2, TRPV5, TSSK6, TTC9B, UBE2U, UPK3B, WDR38, WFDC11, XCL2, YIF1A, ZG16, ZMYND15, ZNF467

Silenced gene: TSEN54
